Organism: Homo sapiens
Source: Harmonizome dataset Tahoe Therapeutics Tahoe 100M Perturbation Atlas
Set type: drug perturbation
Association: gene-drug perturbation associations by differential expression of gene following drug perturbation
Measurement: gene expression by RNA-seq

Increased expression (100):
- GPRC5A (G protein-coupled receptor class C group 5 member A)
- RIN2 (Ras and Rab interactor 2)
- NDRG1 (N-myc downstream regulated 1)
- NRG1 (neuregulin 1)
- DDX60L (DExD/H-box 60 like)
- ITGA2 (integrin subunit alpha 2)
- MEF2A (myocyte enhancer factor 2A)
- CEMIP (cell migration inducing hyaluronidase 1)
- KMT2E (lysine methyltransferase 2E (inactive))
- PHLDB2 (pleckstrin homology like domain family B member 2)
- ITGA6 (integrin subunit alpha 6)
- IL1RAPL1 (interleukin 1 receptor accessory protein like 1)
- PRELID2 (PRELI domain containing 2)
- KIAA1217 (KIAA1217)
- CAV1 (caveolin 1)
- HSD17B2 (hydroxysteroid 17-beta dehydrogenase 2)
- PTPN13 (protein tyrosine phosphatase non-receptor type 13)
- DOK5 (docking protein 5)
- PDLIM1 (PDZ and LIM domain 1)
- NPEPPS (aminopeptidase puromycin sensitive)
- EHF (ETS homologous factor)
- TNS4 (tensin 4)
- PLAT (plasminogen activator, tissue type)
- ITGBL1 (integrin subunit beta like 1)
- P4HA1 (prolyl 4-hydroxylase subunit alpha 1)
- METTL15 (methyltransferase 15, mitochondrial 12S rRNA N4-cytidine)
- FOXP1 (forkhead box P1)
- ITGB4 (integrin subunit beta 4)
- DHRS3 (dehydrogenase/reductase 3)
- ZNF292 (zinc finger protein 292)
- PLEKHA1 (pleckstrin homology domain containing A1)
- DDX17 (DEAD-box helicase 17)
- BCL2L1 (BCL2 like 1)
- PDK3 (pyruvate dehydrogenase kinase 3)
- HSPG2 (heparan sulfate proteoglycan 2)
- DOCK5 (dedicator of cytokinesis 5)
- SLC6A6 (solute carrier family 6 member 6)
- SLC25A37 (solute carrier family 25 member 37)
- LNPEP (leucyl and cystinyl aminopeptidase)
- PARP4 (poly(ADP-ribose) polymerase family member 4)
- ARHGAP29 (Rho GTPase activating protein 29)
- LAMA5 (laminin subunit alpha 5)
- IFI44 (interferon induced protein 44)
- REV3L (REV3 like, DNA directed polymerase zeta catalytic subunit)
- ETS1 (ETS proto-oncogene 1, transcription factor)
- PDGFB (platelet derived growth factor subunit B)
- KIAA0040 (KIAA0040)
- OSMR (oncostatin M receptor)
- LRRC8C (leucine rich repeat containing 8 VRAC subunit C)
- KDM7A (lysine demethylase 7A)
- GATA6 (GATA binding protein 6)
- MT1X (metallothionein 1X)
- FLOT1 (flotillin 1)
- PHLDA1 (pleckstrin homology like domain family A member 1)
- SEMA4B (semaphorin 4B)
- DDX60 (DExD/H-box helicase 60)
- ACER3 (alkaline ceramidase 3)
- IFI16 (interferon gamma inducible protein 16)
- CREB1 (cAMP responsive element binding protein 1)
- NEK7 (NIMA related kinase 7)
- FLNB (filamin B)
- AVL9 (AVL9 cell migration associated)
- RNF220 (ring finger protein 220)
- DKK1 (dickkopf Wnt signaling pathway inhibitor 1)
- SKAP2 (src kinase associated phosphoprotein 2)
- AOPEP (aminopeptidase O (putative))
- SCNN1A (sodium channel epithelial 1 subunit alpha)
- FOSL1 (FOS like 1, AP-1 transcription factor subunit)
- TBC1D5 (TBC1 domain family member 5)
- UACA (uveal autoantigen with coiled-coil domains and ankyrin repeats)
- ANLN (anillin, actin binding protein)
- ITGA3 (integrin subunit alpha 3)
- SOX7 (SRY-box transcription factor 7)
- AUTS2 (activator of transcription and developmental regulator AUTS2)
- DIAPH3 (diaphanous related formin 3)
- ASPH (aspartate beta-hydroxylase)
- ITCH (itchy E3 ubiquitin protein ligase)
- NF1 (neurofibromin 1)
- PCCA (propionyl-CoA carboxylase subunit alpha)
- TXNIP (thioredoxin interacting protein)
- SSH1 (slingshot protein phosphatase 1)
- CD99 (CD99 molecule (Xg blood group))
- CFDP1 (chromatin remodeling protein CFDP1)
- SOX13 (SRY-box transcription factor 13)
- IGFBP4 (insulin like growth factor binding protein 4)
- DGKD (diacylglycerol kinase delta)
- HELZ2 (helicase with zinc finger 2)
- SCLT1 (sodium channel and clathrin linker 1)
- NFIA (nuclear factor I A)
- DYNC2I1 (dynein 2 intermediate chain 1)
- MYO9A (myosin IXA)
- MAML2 (mastermind like transcriptional coactivator 2)
- KTN1 (kinectin 1)
- IFI44L (interferon induced protein 44 like)
- LGR4 (leucine rich repeat containing G protein-coupled receptor 4)
- PHKB (phosphorylase kinase regulatory subunit beta)
- ESYT2 (extended synaptotagmin 2)
- CUL4B (cullin 4B)
- NR3C1 (nuclear receptor subfamily 3 group C member 1)
- MBD5 (methyl-CpG binding domain protein 5)

Decreased expression (100):
- TIMP3 (TIMP metallopeptidase inhibitor 3)
- CD55 (CD55 molecule (Cromer blood group))
- LMO7 (LIM domain 7)
- PDLIM5 (PDZ and LIM domain 5)
- LDHA (lactate dehydrogenase A)
- ENO1 (enolase 1)
- PALM2AKAP2 (PALM2 and AKAP2 fusion)
- ALCAM (activated leukocyte cell adhesion molecule)
- PTMA (prothymosin alpha)
- ANXA1 (annexin A1)
- SQSTM1 (sequestosome 1)
- HSPA5 (heat shock protein family A (Hsp70) member 5)
- FTH1 (ferritin heavy chain 1)
- KRT17 (keratin 17)
- LOC112694756 (uncharaterized LOC112694756)
- HSP90AB1 (heat shock protein 90 alpha family class B member 1)
- TMSB10 (thymosin beta 10)
- ABL2 (ABL proto-oncogene 2, non-receptor tyrosine kinase)
- EXT1 (exostosin glycosyltransferase 1)
- SQLE (squalene epoxidase)
- HSP90B1 (heat shock protein 90 beta family member 1)
- ABTB2 (ankyrin repeat and BTB domain containing 2)
- MYH9 (myosin heavy chain 9)
- TPT1 (tumor protein, translationally-controlled 1)
- RBM39 (RNA binding motif protein 39)
- PLS3 (plastin 3)
- MORF4L2 (mortality factor 4 like 2)
- CD44 (CD44 molecule (IN blood group))
- NFATC2 (nuclear factor of activated T cells 2)
- HERC4 (HECT and RLD domain containing E3 ubiquitin protein ligase 4)
- NPM1 (nucleophosmin 1)
- B2M (beta-2-microglobulin)
- RABGEF1 (RAB guanine nucleotide exchange factor 1)
- INTS6 (integrator complex subunit 6)
- RALY (RALY heterogeneous nuclear ribonucleoprotein)
- MTSS1 (MTSS I-BAR domain containing 1)
- ANXA2 (annexin A2)
- RASAL2 (RAS protein activator like 2)
- HM13 (histocompatibility minor 13)
- RAB7A (RAB7A, member RAS oncogene family)
- GNB1 (G protein subunit beta 1)
- TRIO (trio Rho guanine nucleotide exchange factor)
- BZW1 (basic leucine zipper and W2 domains 1)
- SULF1 (sulfatase 1)
- TMSB4X (thymosin beta 4 X-linked)
- GAPDH (glyceraldehyde-3-phosphate dehydrogenase)
- LRRFIP1 (LRR binding FLII interacting protein 1)
- GOLGA4 (golgin A4)
- ARIH1 (ariadne RBR E3 ubiquitin protein ligase 1)
- KRT6A (keratin 6A)
- VCL (vinculin)
- CANX (calnexin)
- STC1 (stanniocalcin 1)
- GRB10 (growth factor receptor bound protein 10)
- EIF1 (eukaryotic translation initiation factor 1)
- RAI14 (retinoic acid induced 14)
- SCD (stearoyl-CoA desaturase)
- POTEF (POTE ankyrin domain family member F)
- ANKRD11 (ankyrin repeat domain 11)
- RAB2A (RAB2A, member RAS oncogene family)
- ABI3BP (ABI family member 3 binding protein)
- LAMC2 (laminin subunit gamma 2)
- ZSWIM6 (zinc finger SWIM-type containing 6)
- LAMC1 (laminin subunit gamma 1)
- APLP2 (amyloid beta precursor like protein 2)
- CALU (calumenin)
- IARS1 (isoleucyl-tRNA synthetase 1)
- RPS8 (ribosomal protein S8)
- DSTN (destrin, actin depolymerizing factor)
- NAV2 (neuron navigator 2)
- RND3 (Rho family GTPase 3)
- HSPA9 (heat shock protein family A (Hsp70) member 9)
- RPS6 (ribosomal protein S6)
- EZR (ezrin)
- FAM107B (family with sequence similarity 107 member B)
- SPAG9 (sperm associated antigen 9)
- KRT14 (keratin 14)
- RPL11 (ribosomal protein L11)
- RAP1B (RAP1B, member of RAS oncogene family)
- IGF2 (insulin like growth factor 2)
- FTL (ferritin light chain)
- GOLGB1 (golgin B1)
- RPL37 (ribosomal protein L37)
- PPP1R15A (protein phosphatase 1 regulatory subunit 15A)
- HSP90AA1 (heat shock protein 90 alpha family class A member 1)
- EIF2S2 (eukaryotic translation initiation factor 2 subunit beta)
- ATF4 (activating transcription factor 4)
- RPLP0 (ribosomal protein lateral stalk subunit P0)
- RACK1 (receptor for activated C kinase 1)
- JMJD1C (jumonji domain containing 1C)
- SULF2 (sulfatase 2)
- FN1 (fibronectin 1)
- RPL12 (ribosomal protein L12)
- HLA-E (major histocompatibility complex, class I, E)
- SOD2 (superoxide dismutase 2)
- DPM1 (dolichyl-phosphate mannosyltransferase subunit 1, catalytic)
- HDLBP (high density lipoprotein binding protein)
- QKI (QKI, KH domain containing RNA binding)
- RCOR1 (REST corepressor 1)
- GARS1 (glycyl-tRNA synthetase 1)

Gene set: Carbidopa (monohydrate)_Hs 766T
Carbidopa (monohydrate) perturbation in Hs 766T cell line (Tahoe Therapeutics)
